CPD001 MCF7 6H-mefloquine hydrochloride-10.0
Homo sapiens, Enrichr library LINCS L1000 Chem Pert

Set type: genes differentially expressed after treatment with a drug or compound
Resource: https://clue.io/

Up-regulated or higher (38):
- LMX1B (LIM homeobox transcription factor 1 beta)
- PTGDR (prostaglandin D2 receptor)
- RGS9 (regulator of G protein signaling 9)
- NEU2 (neuraminidase 2)
- IFNGR1 (interferon gamma receptor 1)
- EDA (ectodysplasin A)
- CDC14A (cell division cycle 14A)
- NFKBIB (NFKB inhibitor beta)
- DBH (dopamine beta-hydroxylase)
- HSPA1L (heat shock protein family A (Hsp70) member 1 like)
- DNAJC6 (DnaJ heat shock protein family (Hsp40) member C6)
- HAVCR1 (hepatitis A virus cellular receptor 1)
- NOTCH1 (notch receptor 1)
- H2BC8 (H2B clustered histone 8)
- NFIB (nuclear factor I B)
- PTK2B (protein tyrosine kinase 2 beta)
- OAZ2 (ornithine decarboxylase antizyme 2)
- ITGB4 (integrin subunit beta 4)
- UCP3 (uncoupling protein 3)
- PPIA (peptidylprolyl isomerase A)
- SLC25A13 (solute carrier family 25 member 13)
- CEP72 (centrosomal protein 72)
- DTL (denticleless E3 ubiquitin protein ligase adapter)
- DTNA (dystrobrevin alpha)
- HLTF (helicase like transcription factor)
- PPFIBP2 (PPFIB scaffold protein 2)
- CDHR1 (cadherin related family member 1)
- NAV2 (neuron navigator 2)
- KLHL35 (kelch like family member 35)
- NAXD (NAD(P)HX dehydratase)
- CPOX (coproporphyrinogen oxidase)
- BATF (basic leucine zipper ATF-like transcription factor)
- CHRDL1 (chordin like 1)
- TFDP1 (transcription factor Dp-1)
- TRAM2 (translocation associated membrane protein 2)
- DSG2 (desmoglein 2)
- ALG12 (ALG12 alpha-1,6-mannosyltransferase)
- ERLIN1 (ER lipid raft associated 1)

Down-regulated or lower (14):
CD6, FKBP4, CYP3A43, CAND1, PIK3R4, CAPRIN2, SPR, ATXN7L1, IFNA2, ANKRA2, ARID5B, BLK, MBOAT7, ATP5F1D
